Experiment: AHR KO MOUSE GSE44715 CREEDSID GENE 1466 DOWN
Species: Mus musculus (genes given as human orthologs)
Database: ChEA3 benchmark signatures
Content: genes that go down after a single transcription factor is knocked out, knocked down or overexpressed (GEO study)

Genes (236):
ABI3 ACAP1 ACOT11 ADGRG3 ADORA2B AHRR ALDH3A1 ALDH3A2 ANK1 ANPEP ANXA5 AQP9 ARHGAP20 ASB2 ASPHD2 AVIL BTG1 CADPS2 CALCA CAPN2 CCL4 CCND2 CCNL1 CD244 CD34
CD53 CD69 CD9 CD93 CD96 CDKN1A CENPB CHSY1 CKMT1A CMA1 CORO1C CPA3 CSF2RB CSF2RBP1 CSRNP1 CSTF3 CTSG CX3CR1 CYP1B1 CYTIP DDIT4 DDX3X DDX41 DENND1C DENND3
DMWD DUSP1 EGR1 ELL ELOVL5 EMB EMILIN2 EMP1 ERICH5 ERRFI1 F2R FAM111A FAU FERMT2 FGL2 FOS FTH1 FXYD5 GADD45G GAPDH GATA2 GFOD1 GLUL GPR141 GPR146
GPR176 GRAMD4 GRM6 H1-0 H2AC12 H2AC15 H2AZ1 H3C4 HEATR5A HGFAC HIC1 HK2 HNRNPLL HRC HS3ST1 ID2 IER3 IFITM1 IFITM2 IFITM3 IFRD1 IGFBP5 IL10RA IL1R2 INTS1
IRAG1 IRS2 ITGB7 JUNB KCNAB2 KCNN4 KLF13 KLF2 KLF9 KLK8 LAPTM5 LARGE1 LAT LCP1 LGALS3 LHFPL6 LMO4 LPAR1 LPAR6 LRPAP1 LTB4R LYPLA2 LZTR1 MAGOHB MARCHF8
MDFIC MED28 MIF MMD MMP7 MNS1 MTSS1 MYADM MYH9 MYO1G NCF4 NIBAN2 NME1 NOCT NXPE4 OIT3 OSGIN1 OSM OTULINL OVCA2 PDGFA PECAM1 PGA5 PGLS PIGZ
PIM3 PLEKHA2 PLGRKT PLK3 PLSCR1 POLD1 PPA1 PRF1 PRKCB PTMA PTMS PTPRG PXDC1 RAB3D RACK1 RAP1GAP2 REC8 RGS1 RGS10 RGS12 RGS19 RGS9 RHBDL2 RPL10 RPL19
RPL22L1 RPL35A RPL37A RPLP1 RPP25 RPS14 RPS20 RPS21 RPS27L RSU1 RUNX1 S100A10 S100A6 SAMD9L SAP30 SAV1 SBK1 SCARF2 SCIN SEM1 SHISA2 SLC2A6 SLC6A9 SLCO2B1 SMIM3
SPINK2 SPNS3 SQSTM1 STAU2 STT3B TBC1D10C TBC1D8 TESK1 TIAM1 TJP1 TMEM154 TMEM51 TMPRSS7 TMSB4X TMTC2 TNFAIP3 TNFAIP8 TPH1 TPSB2 TRAF7 TSHZ3 TSPAN8 TTC27 TUBA8 TXNRD1
TYROBP UBASH3B UBB UBC USP18 VEGFC VWF ZBTB2 ZFAND2A ZXDA ZYX
